Gene list: ML-133
Species: Homo sapiens
Database: Enrichr library LINCS L1000 Chem Pert Consensus Sigs
Set type: genes differentially expressed after treatment with a drug or compound
Resource: https://maayanlab.cloud/sigcom-lincs/#/Download

Up-regulated or higher (247):
TRIP6, REG1A, MSX1, M6PR, CCL19, CD163, FOXM1, ITM2A, SGCB, CDC42BPB, WDR7, IGFBP6, ANP32E, CCDC85B, CSDE1, SLC7A5, DDX42, HIRA, SLC25A4, DCT, IPO13, ZIC1, BASP1, CYP1B1, DEPP1,
NMU, EREG, PSCA, UBE2E1, MGLL, CYBB, HMGA1, PLEK, MAGEA3, POLR2L, RRAGA, SIK1, CELSR1, UBE3C, ARHGAP29, PARVB, RBPMS, ANKRD27, CAV1, NCAPD2, CFLAR, LAMA5, EIF3B, KANK1, MMP7,
TMEM158, KYNU, SPRY1, C2CD5, MYO5A, CSF2RB, C1QB, SOCS2, SNX10, FLG, STEAP3, PPL, RTN3, PODXL, SAMSN1, SRD5A1, MAGEA6, TUBB4B, TGM2, TIMP4, CCDC86, STX1A, HOPX, IGSF3, LSS,
FUS, VKORC1, OLFM1, SNCA, TAF15, DMD, MAGI2, CP, HNRNPA0, CD83, PRUNE2, SPATA20, LGR5, FTH1, ITGA3, BCAM, PON2, JAG2, FKBP10, SLC7A1, CLDN4, COL3A1, TENT4A, RAD23B, GNAS,
EIF4H, GGA1, RAB25, SLC25A13, MCTP2, TYR, LUM, NETO2, MLPH, CHST2, TLN1, PDAP1, SETBP1, TSPAN4, POMZP3, METRN, PFKFB3, SWAP70, CPS1, TBC1D9, CYP51A1, NR2F1, MREG, TAF10, CA12,
NDN, RNPEP, TSPAN12, SMC1A, CHP1, PLAAT3, NPTX1, KCND3, KIF1A, HNRNPH1, SF3B2, LPCAT1, CENPB, MARK4, ACSL1, BCHE, CCDC47, TRAPPC3, PRAME, S100B, TYRP1, MMP1, CDC42EP4, ATP2B4, G6PD,
NTS, ALDH3B1, SLCO1B3, ST3GAL5, MET, PERP, CHST12, QDPR, ADGRG6, TADA3, NACC2, EXOC7, SQLE, CYP26B1, TUBA4A, POLR2I, PHLDA2, TSPYL5, IL1RN, BAZ1B, STEAP1, PMEL, QPCT, GATA3, TSPO,
EDF1, TBC1D8, HLA-DQA1, NELFB, GJA1, ARL8B, KRT15, AGAP1, PACSIN3, SDC3, MYO6, PLA2G7, RRM1, CX3CR1, MALL, HNRNPH2, SPRED2, SHB, TIMP1, LIMCH1, FJX1, SPINK1, SMAD7, RTN1, SERPINB5,
RETREG3, COL9A2, ZDHHC11, TPD52, RNF167, PCDH9, CXCL9, IFITM3, GNAI1, FXYD5, CHI3L1, ZNF580, CST6, EMP3, USP18, PTK2B, FBXW2, GSDME, DMXL2, ITPRID2, COL1A2, CD44, PMP22, LRBA, NCKAP1L,
CHST1, FABP7, CSRP1, MID1, AHNAK2, ENAH, NAV2, CHAC1, ABCA2, KIAA0930, DBI, TGFA, CTSZ, MTRR, POLR2J, DEGS1, SLC43A3, GPRC5B, CTSH, P4HTM, PRKAR1A, COL7A1

Down-regulated or lower (242):
ABHD3, ABHD4, ADD3, ADH5, ADK, AGO2, AKR1C3, ALDH5A1, ALDOC, ANGPT1, ANOS1, ANXA1, ARHGEF3, ASXL2, ATP5F1C, ATP6V1D, ATP8B4, AZU1, BBX, BTG3, C3, CA2, CA4, CAP2, CCN2,
CCNB1, CCNG2, CCT4, CD1B, CD1E, CD48, CD55, CD74, CDH11, CDK7, CDKN1B, CEACAM6, CEP57, CGRRF1, CHEK1, CHEK2, CHGB, CKS2, CNOT4, CNPY3, COL14A1, COL2A1, COLEC11, COMMD10, COMMD8,
CORO1C, CRABP1, CRISP3, CXCL1, CXCL12, CXCL14, CXCL2, CXCL3, CXCL8, DACT1, DAXX, DAZAP2, DCTN4, DCUN1D4, DDIT3, DDX10, DEFB1, DLK1, DLX2, DNAJB6, DNAJB9, DNTT, DOK5, DZIP1, EAF2,
EDN3, EFHD1, EIF4G1, ENOPH1, ENPP1, EPCAM, EVI2A, F2RL1, FGF13, FGF9, FGFR1, FHL1, FNDC3A, FUT8, GADD45A, GALNT6, GAS2, GATA6, GHITM, GLIPR1, GOT1, GPC3, GPX7, GREB1, GSN,
GSTM3, HAUS7, HBB, HLA-DRA, HMOX1, HOMER1, HOXB2, HPRT1, HSPA13, HSPA8, HSPB8, ID3, IL1R1, IL32, ISG20, ITM2C, JAM3, KAT6B, KDM5D, KLF6, KRT18, KRT19, KRT23, KRT8, LDLR,
LIPT1, LPIN1, LRRC41, LYRM4, LYZ, MAGED2, MAL, MANF, MAP3K1, MCL1, MDK, MEF2C, MFAP2, MICB, MIS12, MRS2, MS4A12, MSANTD2, MTF2, MUC5B, MXI1, MYH10, NAV3, NDUFB5, NEU1,
NOLC1, NREP, OAT, OSER1, PAF1, PAK1, PAPSS2, PCSK1N, PDGFC, PEG3, PEX2, PF4, PHLDA1, PIK3R1, PKP2, PLAC8, PMAIP1, PPBP, PRNP, PSMA2, PTGES3, PTGIS, PTHLH, PTPRO, PTS,
PTX3, PXDN, PXMP2, R3HDM4, RAB11FIP1, RAP1GAP2, RBKS, RCAN1, RCBTB2, RNASET2, RNF11, S100P, SCGB1D2, SCGB2A1, SCGB2A2, SDC2, SELENOP, SELENOT, SERPINA1, SERPINA3, SERPINA5, SESN1, SFRP1, SGK1, SH3YL1,
SLC15A2, SLC1A5, SLC25A37, SLC26A3, SLC2A10, SLC38A1, SMAD3, SMAP1, SMYD2, SORL1, SPART, SPP1, STAR, STC2, STK17A, SUCLA2, SYT1, TCF21, TFDP1, TFF3, TGFBR2, THBS1, TIPARP, TMEM100, TNFRSF25,
TNFRSF4, TNIP1, TRIM38, TSC22D1, TST, TUSC3, TXNDC9, UCHL3, UGP2, USP15, WIF1, WT1, ZFP36L2, ZG16, ZNF586, ZNF91, ZSCAN18
